Gene list: IKBKB
Organism: Homo sapiens
Source: Harmonizome dataset CM4AI KOLF21J CRISPRi Gene Perturbation Atlas
Set type: gene perturbation
Association: gene-gene perturbation associations by differential expression of gene A following perturbation of gene B
Measurement: gene expression by RNA-seq
inhibitor of kappa light polypeptide gene enhancer in B-cells, kinase beta. The protein encoded by this gene phosphorylates the inhibitor in the inhibitor/NF-kappa-B complex, causing dissociation of the inhibitor and activation of NF-kappa-B. The encoded protein itself is found in a complex of proteins. Several transcript variants, some protein-coding and some not, have been found for this gene. [provided by RefSeq, Sep 2011] (NCBI Entrez Gene Database, 3551)

Increased expression (303):
LCMT2, NDST4, PCDHB4, MBLAC1, SERPINE3, SYNPO2L, PEAR1, FOXR1, PAX5, SLC15A5, BMP8A, TCL1A, OLIG1, SULT1A3, COL8A1, RAI2, LRRTM2, OR2A1, ELAVL4, KBTBD12, SMOC1, CFHR3, GJA5, LHCGR, CD96,
MYO7A, SLC6A1, VTN, CDH9, ZNF491, PI16, ASB12, TUBB1, IQCC, NUDT17, LRRC66, PGBD4, TMC8, SP6, CSNK2A3, PODNL1, SPON2, ARHGEF25, PLA2G10, LHX1, MIXL1, FGF8, PHYHIPL, PRSS36, FAM86B2,
SFXN3, TNIP3, TRIM77, HAS1, ADAMTSL2, GSG1, BHLHE40, PCDH8, SPNS2, RGPD4, OXCT2, TTPA, CHL1, ACRBP, SPEGNB, AANAT, GPR34, PNLIPRP2, PNLIPRP1, VN1R2, TRPC7, ZNF221, SEMA4F, TBC1D3L, ABCC11,
PROX2, GRAP, MAGIX, SPMAP1, RAX2, ROPN1B, TNS1-AS1, KIF1C-AS1, C1orf232, SMIM45, SMIM35, MINDY4B, MUCL3, DNAAF6, TEX13C, CRACDL, TENT5C, SMIM38, CPHXL2, GIPC3, SPATC1, CDKL4, GOLGA6L4, CD48, PEX12,
AMBP, TNFRSF19, ERVFRD-1, LCAT, IRF8, MAGEB1, STAR, CFAP99, PCDHB10, OR1F1, IL15RA, CD79A, CATSPER3, UGT2A1, DYNAP, GDF5, GDF9, ZAR1L, PLB1, OVOL1, PLEKHD1, RNF113B, BHLHA9, ADGRG1, INAFM1,
IL6, C1orf167, PCDHA5, SMCO2, TMEM187, LRRC43, CD200R1, CTF1, PSD, CRYBA4, ZNF703, DNAH12, DYDC1, NLRC5, MXRA5, GAL3ST2, TFAP2E, RPA4, SULT2B1, NGFR, PAG1, RBM20, GPR62, PRH2, CASS4,
C17orf107, ALAS2, PCDHGB5, ABCB5, RELN, NOX3, RTBDN, LRRIQ3, SLC47A2, SLC22A24, HSD17B6, CGB7, FAM209B, ENTPD3, CER1, GCOM1, S100Z, ALS2CL, DPH1, IL1A, MLIP, AMIGO1, P2RX1, ANKS4B, ADGRA2,
RSPH10B2, KLHL6, CRYBB2, GRIN3A, ANKRD62, TECRL, ZNF831, FLNC, GPR179, DENND2D, CEBPA, DNAH6, ANXA1, MEPE, AMDHD1, ZNF829, MEIS1, TMPRSS13, GJC2, RIIAD1, CYSRT1, PSD4, WNK4, IQSEC3, MS4A12,
TFCP2L1, NRG4, CFB, MAGEC3, NLRP9, KIF19, GGN, KCNH4, ESPNL, GPBAR1, EFCAB12, VTCN1, PIK3C2G, CDH26, MOB4, SLC25A34, SLC24A5, GFY, KCNJ11, CARD9, CDPF1, SPTLC3, CD80, CLPSL1, CD27,
CAPN10, TBC1D25, SMAD7, RWDD2B, ESYT3, IL17RC, HSD17B8, A4GALT, ZBTB45, CNOT7, RNF166, MAST3, CFAP46, RUBCNL, ADAM11, AGER, RPRML, IQUB, RNF207, ERGIC1, GPR82, MROH9, GUCA1A, USP27X, COL8A2,
SLC4A10, MAP6D1, CACNA1G, ZNF582, RAB5B, RALBP1, CCS, PPP1R35, C5orf58, CDC27, DPY19L4, PRSS23, ACTA2, PATL1, ASB13, AREL1, LPIN3, COPS6, TTC12, DEMA1, CNKSR2, CDK17, LDHB, BCAP29, TIMM44,
AIMP1, MAMSTR, SKIL, SRI, RND2, METTL2B, STC1, AURKB, PLEKHJ1, CEBPB, RAB25, PFKM, NDUFA7, CAT, ICMT, PFDN5, LRRCC1, ABHD4, NPEPPS, GOLGB1, ABITRAM, LMNB2, REEP2, PCGF5, E2F6,
TRIM28, SURF6, YIF1A

Decreased expression (133):
KBTBD11, SLC6A11, CCDC62, DGKQ, GPATCH11, AIFM2, PRSS27, HIVEP3, EMX1, SCX, RHOV, C7orf25, MYL5, FGF22, RUNDC3A, PLA2G4B, SERPIND1, CNBD2, LIMS2, CNTN3, TDRD12, FBP2, SPDYE6, PFN4, TTC6,
B3GNT3, RAPGEF3, PAQR9, XKR9, RAB24, SPHKAP, IGSF6, C12orf42, PCDHGA5, ABCA2, LGR6, TMPRSS5, ARC, CHCT1, EFNA1, ZNF44, ADORA2B, ZNF341, IKBKB, ZNF782, IER3, LRRC23, MARK4, ATP13A1, SZT2,
MARCHF4, SPEG, HSPA1A, NDRG4, DTX4, PIK3C2B, PITPNC1, H2AC16, PLAC8L1, ARMH1, CLVS1, FAM222A, RHOBTB2, CDX4, USP30, TIMM50, MANBA, IDE, AFG2A, YPEL1, RBL1, SPG7, POLG2, ENTREP2, KATNA1,
PLEKHG3, SNF8, PSD3, PDE1C, APBA1, PUS10, EPDR1, LSAMP, COPS7B, IDS, TEAD3, RORA, MBTD1, DACT1, NCKAP5, ERVMER34-1, SCRN1, FAS, DCLK3, ATP2C2, CNTNAP5, HASPIN, ANKRD24, UBE2A, COP1,
TLE2, MATN2, PPP1R3F, FST, ECHDC1, BLTP3A, SLC1A5, COG3, ARL8B, DNMBP, HPS3, WNK2, HELQ, FANCL, ZNF277, SUCLA2, FAH, PCNX3, RASSF1, ATG14, RAD17, UBTD1, MCM2, ZNF486, HNRNPU,
NOAZFP, SSTR2, AADAT, CHTF18, WDR70, RCN1, PCTP, AP1M2
